Organism: Homo sapiens
Source: Enrichr library RNA-Seq Disease Gene and Drug Signatures from GEO
Set type: genes differentially expressed between conditions of a GEO RNA-seq study
Resource: http://www.ncbi.nlm.nih.gov/geo/

Up-regulated or higher (497):
ABCF1, ABCF2, ACTB, ACTN4, ACTR2, ACTR3, ADAR, ADRM1, AHNAK, AHSA1, AK2, ALYREF, ANP32A, ANXA2, ANXA5, AP2B1, AP2M1, API5, ARHGDIA, ARL6IP1, ATAD2, ATP13A3, ATP1A1, ATP2C1, ATP5F1A,
ATP5F1B, ATP5F1E, ATP5MG, ATP5PB, ATXN2L, B2M, BAG6, BAZ1B, BCLAF1, BOP1, BRD2, BSG, BZW2, C1QBP, CACYBP, CAP1, CAPRIN1, CAPZA1, CASC3, CAST, CBX3, CCAR2, CCT2, CCT3, CCT4,
CCT5, CCT6A, CCT7, CCT8, CD74, CDC20, CDC25B, CDC37, CDC42, CDK6, CFL1, CHCHD2, CHD3, CHD4, CHORDC1, CKAP5, CLIC1, CLTC, CNBP, COCH, COPA, COX6C, COX7C, COXFA4, CSDE1,
CSE1L, CSNK2B, CTNNB1, CYC1, CYCS, CYRIB, DCAF13, DDB1, DDX27, DDX5, DGKZ, DHFR, DHX9, DIAPH1, DNAJA1, DNAJC7, DNMT1, DYNLL1, E2F2, EDC4, EEF1D, EFTUD2, EHD1, EIF3A, EIF3B,
EIF3C, EIF3D, EIF3E, EIF3I, EIF4A1, EIF4G1, EIF4G2, EIF4H, EIF5A, EIF6, ELAC2, ENO1, ENSA, EPRS1, ESYT1, EWSR1, FABP5, FARSB, FAU, FKBP1A, FKBP4, FLNA, FMNL1, FTH1, FTL,
FUBP1, FUS, GALNT2, GARS1, GCN1, GNAS, GNL2, GNL3, GPX1, GRWD1, H2AX, H2AZ1, HCFC1, HCLS1, HDGF, HDLBP, HINT1, HLA-A, HLA-B, HLA-C, HLA-DQA1, HLA-DQB1, HLA-DRA, HLA-DRB1, HLA-E,
HMGA1, HMGB1, HMGB2, HMGN2, HNRNPA2B1, HNRNPA3, HNRNPC, HNRNPDL, HNRNPH1, HNRNPK, HNRNPL, HNRNPM, HNRNPR, HNRNPU, HNRNPUL1, HPDL, HSF1, HSP90AA1, HSP90AB1, HSPA1B, HSPA4, HSPA8, HSPA9, HSPD1, HSPE1,
HSPH1, HUWE1, IARS1, IK, ILF2, ILF3, IMPDH2, IPO4, IQGAP1, ITGB5, JTB, KARS1, KAT2A, KHDRBS1, KHSRP, KIF22, KLF13, KPNA2, KPNB1, LAPTM4B, LARP1, LARS1, LCP1, LDHB, LMNA,
LMNB1, LRRC75A, LY6E, MACROH2A1, MARCKSL1, MATR3, MAZ, MCL1, MCM2, MCM3, MCM4, MCM5, MCM6, MCM7, MFN2, MKNK2, MSN, MT-ATP6, MT-CO1, MT-CO2, MT-CO3, MT-CYB, MT-ND2, MT-ND4, MT-ND5,
MT-ND6, MTOR, MYBBP1A, MYBL2, MYL6, NACA, NARS1, NCAPD2, NCAPG, NDUFB9, NDUFS2, NDUFS6, NELFCD, NELFE, NME1, NME2, NOC2L, NOLC1, NONO, NOP56, NOTCH2, NPM1, NQO1, NSUN2, NUCLEOLIN,
NUMA1, NUP188, OAZ1, ODC1, ORAI2, OTUD5, PA2G4, PABPC1, PAICS, PAPOLA, PARK7, PARP1, PCBP1, PCBP2, PCNA, PEBP1, PELP1, PFN1, PIM2, PKM, PKN1, POLDIP2, POLR2A, PPP2R1A, PPT1,
PRDX1, PRELID1, PRMT5, PRPF19, PRPF6, PRPF8, PRRC2A, PSMA4, PSMA5, PSMA6, PSMA7, PSMB2, PSMB3, PSMB4, PSMB6, PSMB7, PSMC4, PSMC5, PSMD2, PSMD3, PSMD4, PSMD8, PSME3, PTBP1, PTDSS1,
PTGES3, PTMA, PUF60, RACK1, RAD21, RAN, RANGAP1, RBM42, RBM8A, RCC2, RNF40, RNPS1, RP11-572P18, RPL10A, RPL11, RPL12, RPL13, RPL13A, RPL15, RPL17, RPL18, RPL18A, RPL19, RPL23, RPL23A,
RPL23AP42, RPL24, RPL26, RPL27, RPL27A, RPL30, RPL31, RPL32, RPL34, RPL35, RPL35A, RPL36, RPL36A, RPL37, RPL37A, RPL38, RPL39, RPL4, RPL6, RPL7, RPL7A, RPL8, RPL9P8, RPLP0, RPLP1,
RPLP2, RPS10, RPS11, RPS12, RPS13, RPS14, RPS15, RPS15A, RPS16, RPS17, RPS18, RPS19, RPS2, RPS20, RPS23, RPS24, RPS25, RPS27, RPS27A, RPS28, RPS29, RPS3, RPS3A, RPS4X, RPS8,
RPSA, RSL1D1, RUNX3, SDC2, SDHA, SEC31A, SERBP1, SET, SF1, SF3A1, SF3A2, SF3B1, SF3B2, SF3B3, SF3B4, SFPQ, SKP1, SLC1A5, SLC25A39, SLC29A1, SLC35A4, SLC3A2, SLC4A2, SLC7A5, SMARCA2,
SMARCA5, SMC1A, SMG5, SNRNP200, SNRNP70, SNRPB, SNRPE, SOD1, SON, SPTAN1, SPTBN1, SQSTM1, SREBF1, SREBF2, SRM, SRP14, SRRM2, SRRT, SRSF1, SRSF2, SRSF3, SRSF6, SSRP1, ST13, STAT1,
STIP1, STMN1, SUB1, SUMO2, SUPT5H, SUPT6H, SYNGR2, TAGLN2, TARS1, TBL1XR1, TCOF1, TCP1, TK1, TLE5, TMBIM6, TMCO1, TMEM230, TMPO, TMSB10, TMSB4X, TNFRSF1B, TOMM34, TOMM6, TOMM7, TOP1,
TOP2A, TOP2B, TOR3A, TPI1, TPM3, TPM4, TRIM28, TRIP12, TUBA1B, TUBA1C, TUBB, TUBB4B, TXN, TYMS, U2AF2, UBA1, UBA52, UBAP2L, UBB, UBE2D3, UBR4, UBTF, UCK2, UQCRB, USP22,
USP7, UTP4, VARS1, VCP, VIM, VOPP1, WDR1, WDR6, WDR77, XPO1, XPO6, XRCC5, XRCC6, XRN2, YARS1, YBX1, YWHAB, YWHAE, YWHAQ, YWHAZ, ZMAT2, ZNF207

Down-regulated or lower (498):
LGMN, HIPK2, MSMO1, MTRNR2L12, BMP6, DYM, MTA1, G3BP2, SCD, TAPBP, CPNE1, RGS1, CTSS, AP3S1, PRDX2, PLD3, CYFIP2, SCD5, GUCY1A1, ERO1A, LTAP1, CYTIP, EPHB2, ITGB7, KCNAB2,
LRRC58, IDI1, DNM2, TBCD, AGPAT3, UNC13C, EVI2A, PELI1, LAMP5, PBXIP1, FBH1, CORO1A, LRBA, NUP210, EYA1, GBE1, PRKDC, LTBP1, FDPS, MINK1, GINS1, BTN3A2, SNRPN, SEC24D, MSI2,
PDIA3, ECH1, SPATS2, THEMIS, ALG8, CD48, DHTKD1, IGKV3-15, FCGBP, RAB37, DDIT4, SLC37A4, P4HA1, ACAP3, BMP7, GANAB, MYO10, UBC, PAXIP1, DIPK2A, SDF4, INSIG1, CHRM3, TULP4, BLOC1S5-TXNDC5,
BLMH, LIME1, GPI, IGSF10, PLOD1, SEL1L, PLOD2, LRRK1, HADH, CDK14, AGAP1, ST6GAL1, MYO9B, CBX5, ATP1B3, GRN, EIF4A2, UBXN7, CPNE3, ANKRD27, CNOT6L, PDE4D, HPCAL1, TFRC, QARS,
IGKV3D-15, PC, RPL14, GAS2, TECR, BNIP3L, JSRP1, RAC3, CARMIL2, ZNF609, ARHGAP10, EXOC4, GNA13, ZBED4, NOMO2, CYP51A1, STX8, DCXR, CHODL, RTN4RL1, ARFGEF2, MACC1, NBPF9, TSHR, CPT1A,
TENT5C, UBE2V2, DVL1, MLC1, ATF6B, NFATC3, PPM1H, FGFRL1, CNTN5, ATP8B2, GOLPH3, FOXK2, PRKCSH, PRKAR1B, ROBO1, WHRN, JCHAIN, RPS6, MYO1D, SAMD9L, DNAJC5, STC2, SLC4A4, ARHGAP35, SLC25A24,
DHCR24, MAPK9, QSOX1, DPYSL2, ACAA2, ARHGAP4, CYP2U1, ARL6IP4, CNR1, USO1, CDH17, TRIO, MAPK6, DNAJC1, PCGF3, MACF1, NUAK1, PARM1, ZMYND8, NOMO1, EEIG2, PDE4DIP, GAK, LPCAT1, RALGAPA2,
WNK1, APP, EHMT1, TNFAIP3, ERC1, TTC3, SMN2, VGLL4, TBCA, ABCA2, DNAAF5, HHLA1, HMGCR, PFKFB3, PLXNC1, ARHGDIB, UBE2J1, NMU, TRAP1, MT-ATP8, DHCR7, ESYT2, YWHAG, KDM4B, GOLGA8B,
MTCL1, KIAA0040, MANEAL, ENC1, ABHD12B, MFHAS1, PIEZO1, ZBTB38, SSR2, MATK, MZB1, TNFRSF18, CTIF, HSP90B1, MAN1A1, IFIT2, DAZAP1, MYC, GYG1, APEH, ADAM10, RAB6A, NIPSNAP1, PLEKHH3, CCR2,
ITGA4, ABR, FADS1, RPTOR, ELMO1, PFKP, SCRIB, ACSF3, TFDP1, MAP4, CTBP1, EDEM3, CD2AP, LMAN2, KDM3A, FDFT1, BDH1, DOT1L, CNTN1, RBM3, GAA, TIMP2, ST3GAL1, PTCD3, IGFBP7,
TMEM97, COLEC12, POU2AF1, IGHG1, SSR3, CREB3L2, TRAPPC9, GALK2, CD63, MTRNR2L1, IL2RG, RFLNB, RPN2, RB1, SLC4A7, PFKFB4, SLC47A1, ANKRD12, ACADVL, SGSM2, SCARB1, ADAMTS15, PTPRF, DEPP1, GOLGA2P7,
ELOVL5, TXNDC5, HSPA5, MYBL1, PRKX, VEGFA, NUCKS1, RNF213, MYO18A, ATM, CMIP, ATP5MC3, NADSYN1, CAMLG, CNTNAP1, CELSR1, GAPDH, ALCAM, CORO7, FAS, PIK3AP1, HMGCS1, HGF, CD46, ERP29,
ACOT7, MBP, SSU72, CCR1, EDEM1, FASN, TENM3, SEC24A, MANF, ILRUN, SLC39A8, HMGN4, ATP11A, ADGRE2, PPIB, GLCCI1, ZNF217, UBE2K, PDIA4, ELL2, MTRNR2L8, FOXN3, CARM1, PAK2, STK32B,
CANX, ALDOA, SLC35E2B, TSPAN5, GTF2I, TCF25, CCNG1, FADS2, CALU, TIFA, IL6ST, BCL2L13, CUL1, ATXN3, CYFIP1, SLC38A2, CALN1, P4HB, MAD1L1, PDIA6, GOT2, BSCL2, SH3PXD2A, MTRNR2L6, MORC1,
OXR1, ACAT2, MAF, MYCBP2, EEF2, UNC5C, STAU2, ENTPD1, EIF4G3, VPS26B, EEF1A1, MIB1, NDRG1, NNT, CSNK1G2, PNP, FRMD6, KCNH5, EEF1G, ABCC1, AHCYL2, IGF1, POU3F2, HERPUD1, TFAP2A,
CGREF1, EFNB2, STT3B, CGN, NTRK3, SIPA1L3, MROH1, TWSG1, ABCA3, LRP5, DBI, ASH1L, PEX6, PANK3, RPRD1A, PM20D2, HYOU1, EPB41L1, TRAM1, RNASET2, MYB, SLC25A10, GFPT1, EIF3L, PLEKHA2,
EPHA5, AP3D1, PPIA, IFI30, EPB41, IFNAR2, RRAGD, GPRIN3, ATP13A1, MAN2A1, PAPSS1, FXYD5, FNDC3B, RABEP1, VPS53, CD200R1, FAF1, AGRN, SULF1, CDH2, RGPD6, DUS2, PDK1, GLB1L2, LHFPL2,
SFRP2, ETFA, CHRNA5, SHMT2, RGS16, DPYD, GOLGA4, SND1, RAP1A, PTP4A1, GJA1, MAGI2, LMNB2, WWP1, BTBD2, GOLGA8A, NIPAL3, IL32, CTDP1, KCNQ5, EEF1B2, GABRB2, DNAJB6, FHOD3, ASXL2,
INTS1, ICAM3, CDKN2C, SFMBT2, ALDOC, EEF1A1P5, IL6R, NFIL3, SLC1A4, DNAAF4, RASSF2, LDHA, PIP5K1C, ERGIC1, COPS3, DERL3, LMAN1, AJAP1, LSP1, EPHA3, STAG1, AGO2, SQLE, RHPN1, LYPLA1,
PRPF38B, ANKRD11, UAP1, AHCY, RAC2, DCAF6, TMED10, NDUFV1, PITPNC1, RASA3, AGK, HNRNPA1, IKZF2, COL24A1, CUX1, TKT, KCNA3, TOP1MT, LONP1, LAMC1, CCND2, FUT8, GLUL

Gene list: 5-Azacytidine JJN3 24hr-10nM GSE56623
Study: GSE56623
